Gene set: LJP008 PC3 24H-decitabine-3.33
Species: Homo sapiens
Database: Enrichr library LINCS L1000 Chem Pert
Set type: genes differentially expressed after treatment with a drug or compound
Resource: https://clue.io/

Up-regulated or higher (55):
- MAFF (MAF bZIP transcription factor F)
- KLF10 (KLF transcription factor 10)
- RCBTB2 (RCC1 and BTB domain containing protein 2)
- ISG15 (ISG15 ubiquitin like modifier)
- MED1 (mediator complex subunit 1)
- GATA3 (GATA binding protein 3)
- MAGEA6 (MAGE family member A6)
- MFAP5 (microfibril associated protein 5)
- FABP5 (fatty acid binding protein 5)
- NID1 (nidogen 1)
- LSR (lipolysis stimulated lipoprotein receptor)
- H2BC8 (H2B clustered histone 8)
- IDS (iduronate 2-sulfatase)
- CLEC2B (C-type lectin domain family 2 member B)
- ELL2 (elongation factor for RNA polymerase II 2)
- STAT1 (signal transducer and activator of transcription 1)
- SST (somatostatin)
- IGL (immunoglobulin lambda locus)
- SLC1A1 (solute carrier family 1 member 1)
- TIMP3 (TIMP metallopeptidase inhibitor 3)
- ZC3H15 (zinc finger CCCH-type containing 15)
- CXCL14 (C-X-C motif chemokine ligand 14)
- RNASE1 (ribonuclease A family member 1, pancreatic)
- ADD3 (adducin 3)
- PFDN4 (prefoldin subunit 4)
- GPRC5B (G protein-coupled receptor class C group 5 member B)
- TOB1 (transducer of ERBB2, 1)
- ADGRG2 (adhesion G protein-coupled receptor G2)
- FABP7 (fatty acid binding protein 7)
- FABP4 (fatty acid binding protein 4)
- EXOSC4 (exosome component 4)
- ADIPOQ (adiponectin, C1Q and collagen domain containing)
- HES1 (hes family bHLH transcription factor 1)
- ANXA5 (annexin A5)
- ADH1B (alcohol dehydrogenase 1B (class I), beta polypeptide)
- GALNT6 (polypeptide N-acetylgalactosaminyltransferase 6)
- RARRES2 (retinoic acid receptor responder 2)
- TFF1 (trefoil factor 1)
- RBKS (ribokinase)
- FEZ1 (fasciculation and elongation protein zeta 1)
- CES1 (carboxylesterase 1)
- MTA1 (metastasis associated 1)
- FRZB (frizzled related protein)
- ITPRID2 (ITPR interacting domain containing 2)
- GIMAP6 (GTPase, IMAP family member 6)
- ATP1B1 (ATPase Na+/K+ transporting subunit beta 1)
- IFI27 (interferon alpha inducible protein 27)
- ME1 (malic enzyme 1)
- DCLK1 (doublecortin like kinase 1)
- IGKC (immunoglobulin kappa constant)
- TSPAN6 (tetraspanin 6)
- CRIP1 (cysteine rich protein 1)
- CXCL12 (C-X-C motif chemokine ligand 12)
- MAGEA3 (MAGE family member A3)
- RPS4Y1 (ribosomal protein S4 Y-linked 1)

Down-regulated or lower (28):
- PLEKHJ1 (pleckstrin homology domain containing J1)
- CTSB (cathepsin B)
- TCL1A (TCL1 family AKT coactivator A)
- SVIL (supervillin)
- FAS (Fas cell surface death receptor)
- MAP4K4 (mitogen-activated protein kinase kinase kinase kinase 4)
- NBPF10 (NBPF member 10)
- MAPT (microtubule associated protein tau)
- BPHL (biphenyl hydrolase like)
- COL15A1 (collagen type XV alpha 1 chain)
- ENAH (ENAH actin regulator)
- GNA11 (G protein subunit alpha 11)
- MATN2 (matrilin 2)
- CPSF4 (cleavage and polyadenylation specific factor 4)
- SERPINA1 (serpin family A member 1)
- CAMK2N1 (calcium/calmodulin dependent protein kinase II inhibitor 1)
- TTC3 (tetratricopeptide repeat domain 3)
- TRIB2 (tribbles pseudokinase 2)
- ENPP2 (ectonucleotide pyrophosphatase/phosphodiesterase 2)
- FOXC1 (forkhead box C1)
- MACROD1 (mono-ADP ribosylhydrolase 1)
- CCNB1 (cyclin B1)
- MMP12 (matrix metallopeptidase 12)
- LHFPL6 (LHFPL tetraspan subfamily member 6)
- FTH1 (ferritin heavy chain 1)
- MICAL2 (microtubule associated monooxygenase, calponin and LIM domain containing 2)
- MAPKAPK3 (MAPK activated protein kinase 3)
- WNT5A (Wnt family member 5A)
